# BCL2

Organism: Homo sapiens
Source: Harmonizome dataset LINCS L1000 CMAP CRISPR Knockout Consensus Signatures
Set type: gene perturbation
Association: gene-gene associations by differential expression of gene A following perturbation of gene B
Measurement: gene expression by L1000 assay

B-cell CLL/lymphoma 2. This gene encodes an integral outer mitochondrial membrane protein that blocks the apoptotic death of some cells such as lymphocytes. Constitutive expression of BCL2, such as in the case of translocation of BCL2 to Ig heavy chain locus, is thought to be the cause of follicular lymphoma. Two transcript variants, produced by alternate splicing, differ in their C-terminal ends. [provided by RefSeq, Jul 2008] (NCBI Entrez Gene Database, 596)

Increased expression (250):
MMP1 SCG5 SFRP4 CLEC11A PCP4 HSPB1 CKS2 ECM1 LY6E GUSBP3 HSPA1A RARRES2 PLAAT3 CD320 ZNF586 TYMS CILP PTGIS PTP4A3 PCLAF AURKB NRCAM HOMER3 DYNLL1 S100A4
ESR1 CEP15 PYCARD SCNN1A CDKN2A PAN2 TXNDC9 ZBTB20 RAP1GAP2 LCN2 SMYD3 CREB1 C7 LAMP5 PKM VCAM1 COMP CENPU TSPAN7 CCND2 MTA1 AMOTL2 SNAP25 THBS2 CITED2
IPO13 CEL S100A8 CDC42EP3 LSM5 MPRIP GULP1 KCNE4 CYBA AEBP1 METRN PCNA PTK2B ST18 GNG11 ISYNA1 NDUFS7 EXT1 ZFPM2 AMIGO2 H2AX FUT8 CRYAB BANP PEG10
ZNF544 LTBP2 HK2 C2CD2 LUM PTPRD MFAP5 ATP8B1 HSPA6 NOTCH2NLA CTSK COL6A2 ATP2A3 RGS16 NXN ING3 PHACTR2 TMEM126B STEAP1 LYN NPTX1 CAPN1 ZNF160 CDH6 MBL2
PLN COX17 DNM1 NDUFB2 BAZ2B QPRT NREP LPAR1 FGL2 CYBB SLC75A1 SNX7 WSB1 SLIT2 ASPN MXRA5 ABHD17A MLXIP PHLDA2 CTSD TRIO G0S2 TAX1BP3 RELN SNRPG
POLR2L ZNF329 KDM5D BANF1 EML3 KCNS3 COQ8A TSPAN12 SMAD7 NPY RPL39L GINS1 PLIN1 PLAAT4 FBXW12 BST2 ZNF721 NID2 KLK5 PLAAT1 MN1 RBFOX1 GUCY1A1 FBLN1 WT1
LSM7 ITGA4 DCN WASF1 SLC37A4 SPTSSA MSANTD2 BGN CEMIP SMAGP CASP10 TGFB1 ADIRF DPYSL2 S100A11 SYNDIG1 PPP1R1A TFF3 PPP1R14B COL6A3 TNNT1 CD200 COLEC12 PTS GINS2
TNFSF13 TLE2 PLEKHM1 CXCL12 TRIM28 MAPK13 ATP5ME SPP1 ABCA2 PFKL SLIRP MRPS28 NUP210 LRRC15 MYCN POLD2 VAV3 PHLDB1 IGF1 ATF1 NPIPB3 LXN NAA40 SOD3 MUC1
MSRB2 CAMP MXRA7 ITGAE CCNG2 HMOX1 ARMCX1 TNFSF4 MT1E ZNF93 KMT5B SULF1 PCBP4 TFAM CCNF POLR2A POLR3K MOK EGR1 CSK RPS27L VPS37B ATP5F1D SST GLS
REC8 COG2 DIP2A TRAPPC6A AOPEP CLDN3 CENPT ENPP1 TMEM70 GPNMB FHL1 KCTD12 MYL6B LGALS13 PAXIP1 PAM16 GRSF1 RCAN2 TRA2B MFGE8 PFKM ADIPOQ ZWINT NEUROD1 GPX7

Decreased expression (250):
AQP3, E2F2, KRT5, RGCC, SERPINA3, CHPT1, GABRP, XIC, KRT14, SOX9, NTRK2, SCGB1A1, PDE4B, SERPINB3, ABCG2, FGFR3, ALDH5A1, SLC22A4, ALCAM, DSC2, HCRT, DAXX, NTS, KRT17, TUBB2A,
GLUL, MAOB, CYP4B1, BIRC3, CSTA, LAMP3, CPS1, TRIM29, DKK1, SERPINB4, KRT13, PI3, KRT15, ALDOB, DHRS3, SPRR1B, ABLIM1, FOXG1, CHN1, GNAQ, ANXA1, SDC2, UFC1, F3, TAL1,
SERPINB9, SIK1, TNFSF10, PTPRZ1, DSG3, COL4A5, CSGALNACT1, KRT1, HEY1, GPC3, TACSTD2, SERPINI1, CD59, ITGA6, FABP7, ARL4A, CXADR, CLU, VNN1, CA2, HNMT, SFN, PRKCA, MYBPC1, ROBO1,
APOA2, CCR7, RBM34, SYNM, PRAME, CLCA4, SERPINB5, EDN3, DRC9, APOC3, A2M, MSMB, SARAF, LY6D, CANX, NEBL, SOD2, DLK1, SPRR3, TFR2, FCGBP, LRRN3, KRT6A, IKZF1, TREM1,
CYBRD1, CYP1B1, IGFBP1, DLD, KRT6B, OXA1L, ANG, STAT3, GNA13, KRT81, C1orf115, ZNF750, NKX3-1, COPA, HMGCS1, WIF1, NIBAN1, TP63, MTARC2, RUNX3, TFPI, SDC4, IRS2, ENPP4, NES,
LYPD3, ABCG1, TCTA, SERPINC1, STC1, CHI3L2, APOB, CALML3, C3, WNK1, ARG1, PLEKHA1, CSRP2, CMPK1, LY75, S100A7, AQP9, PIP, STATH, SPRR1A, ISG20, CCN2, ITK, INHBB, GATM,
CFHR2, GBA1LP, PER2, THBD, STOM, APOC2, ITIH2, TBX3, CD52, CARMIL1, NFATC3, FGA, SIX2, KLHL2, COBL, GPM6B, CD40, SLC2A2, ZFP36L2, CXCL5, EHHADH, MMRN1, IDE, BCAT1, EZR,
GPM6A, TSC22D1, TNFAIP3, AP2B1, KAT7, SNX13, IGSF3, SLC27A2, GIMAP5, HSPA4, TM4SF4, CLDN8, CLCA2, F5, DSG1, GSTA1, TMC5, PIK3IP1, CAMK2N1, MMP10, ANOS1, SLC22A5, CRELD2, UQCRC2, NGRN,
CSF2RB, SLC16A1, PGAP3, XK, RBMS1, TRPS1, TCN1, AZIN1, LRP4, RPS6KA1, IL1RN, DNAJC6, CD44, S100A2, CALCRL, ITGB3, PDZD8, PAPSS1, COL21A1, UXT, COCH, ZNF395, EIF2S3, GPR37, AREG,
AVPI1, POLR2D, EPAS1, IL15RA, ORM1, SLC17A5, NPL, APOH, SLC7A7, NCOA4, LCK, HSP90B1, IGFBP2, TCIM, GYPC, SLC18A2, PAH, SMARCA1, ELOVL5, ZBTB16, SLC39A14, MXI1, LORICRIN, PTGES, CSRP3

Link: https://ncbi.nlm.nih.gov/gene/596
